Organism: Homo sapiens
Source: Enrichr library LINCS L1000 Chem Pert
Set type: genes differentially expressed after treatment with a drug or compound
Resource: https://clue.io/

Up-regulated or higher (8):
ADRA1A, APOOL, CACYBP, CPNE6, CPOX, HLTF, NPAS1, VIPAS39

Down-regulated or lower (8):
ADARB1, ADK, ATP1B1, CTTN, DTNA, HAVCR1, HMOX1, TDRD3

Gene list: CPC015 MCF7 6H-l 755507-10.0
